Organism: Homo sapiens
Source: CM4AI KOLF21J CRISPRi Gene Perturbation Atlas, Harmonizome

Up-regulated genes (237):
ABCB11, ACOD1, ADGRD1, AIPL1, AKR1C4, ALDH8A1, ALOX15B, ANGPTL3, ANKRD30B, ANKRD55, ANKS4B, ANXA2R, ARHGAP11A, ARHGAP36, ARIH2, ARL5C, ARMC12, ART1, ASCL1, ASGR2, ASIC3, ATP1B2, B3GNT7, B4GALNT2, BAHCC1,
BCDIN3D, BNIP5, BTC, BTNL3, C11orf42, C20orf173, C5AR2, CCDC197, CCR4, CD1C, CD3G, CDH19, CEACAM16, CELA1, CGAS, CHRM4, CKS1B, CLEC18B, CLEC3A, COL6A5, COPS3, COPZ2, COX6A2, COX7B2, COX8C,
CSTL1, CT45A5, CYP21A2, DAPK3, DAW1, DBH, DCT, DGCR6, DNAJC22, DPYSL3, DQX1, DRC5, DVL2, EGR2, EMCN, EPHB3, EPPIN, EPX, ETV2, FAM174B, FAM90A12, FATE1, FBXO30, FNDC3A, FPR2,
FSHR, GAGE10, GALR1, GDNF, GDPD3, GLP2R, GNLY, GOLGA7B, GRK3, GSC2, GSG1L, H2AC1, HAMP, HES2, HPR, HTR2A, HUNK, IKZF5, IL1B, IL20RB, IL26, INPP5F, IP6K3, IQCF1, ITGA11,
KCNJ10, KDELR1, KDM6A, KIF19, KLF3, KLK11, KRTAP5-8, KSR2, LGI1, LOC128125816, LRG1, LRRC37B, LST1, LTB, MAD2L1, MAGEB17, MAGEB3, MANSC4, MEP1A, MINDY4B, MISP3, MLN, MND1, MPP3, MROH5,
MSANTD5, MYO1C, NANOS2, NARF, NDUFA1, NFILZ, NKAIN1, NOM1, NOXA1, NPIPB8, NWD2, NXPE4, NYX, OCSTAMP, OR10AG1, OR2A1, OTC, PARVB, PAX6, PCDHGB5, PCDHGC4, PCNP, PENK, PGLYRP2, PGPEP1,
PHOX2A, PLD5, PLEKHA2, PLVAP, PON1, PPP1R14D, PRDM13, PROKR1, PRR15L, PRR23A, PRSS41, PRTN3, PSD2, PSORS1C2, PTPRH, R3HDML, RBM48, RD3, RNF223, RPL37, RTL1, RUFY4, SAMD15, SAMD5, SCG2,
SCN2A, SDR16C5, SDSL, SERPINA11, SFXN1, SGPP2, SH3GL1, SIX6, SLC22A24, SLC25A16, SLC2A9, SLC36A2, SLC36A3, SLC4A1, SLITRK6, SORD, SPINK6, SPRR2A, SRFBP1, SRGAP2, STMN4, STMND1, STRIT1, SUN3, TBX3,
TCAP, TCEAL4, TCERG1L, TCF21, TEX13C, TEX38, THEMIS, TLR7, TMEM217, TMEM52B, TMPRSS12, TMPRSS2, TNFRSF9, TNIP1, TONSL, TRABD, TUBAL3, TXNDC8, UBE2D1, UBQLNL, UNC93A, USP10, USP24, USP8, VAMP2,
VIP, VMO1, VSIG10L2, WDR97, WNT7B, ZACN, ZMAT2, ZNF267, ZNF503, ZNF648, ZNF710, ZNF839

Silenced gene: ZNF662
